# NLN

Organism: Homo sapiens
Source: CM4AI KOLF21J CRISPRi Gene Perturbation Atlas, Harmonizome

Up-regulated genes (221):
SERPINB11, NR5A1, TAS2R42, NKAPL, ITIH2, MST1R, LST1, ARGFX, GATA2, POU4F1, BHLHA9, SOX2, RPE65, CSF3R, SEC31A, BRF1, GGN, DNAAF1, KLF10, UBE2L5, UBQLNL, EPHA3, CACNG2, CDCA2, RAG1,
VWA7, CLCNKB, ANO7, GPR20, GPR83, TIGD3, SIK3, CHRNA1, VN1R1, LHX2, TEX48, GFRAL, SETDB1, PDF, GBX2, GPBAR1, ACE2, ATP10B, OR52N2, HNF1A, TMEM132D, RHOH, CXorf65, SPINK14, TUBD1,
CARD18, GIPC3, ZNF862, AANAT, PTGDR, ANGPTL3, LAMP5, KCNJ1, RHOJ, PIH1D2, RAD9B, FUT3, TCF21, CLEC1A, RGPD6, PAX3, LURAP1L, SLC47A2, BHLHE40, H3C14, MAG, MITF, MPHOSPH8, ADGRE3, IL9R,
ISL2, PCDHGB4, SDSL, ATP1A4, MSMO1, MAGED4, DND1, CIMIP7, OXGR1, GPR132, TRIM15, VWC2L, GNG5B, CNTF, NPAP1, OR13A1, CSKMT, CNR2, TRIM13, BTBD19, CRYBB2, CEACAM20, GPR35, H2BW2, PRR15L,
MYL10, KLK14, LRG1, CLCNKA, CFAP161, ZMYND10, HTR1D, LRRC25, CA7, FBXO31, UPK3B, CES5A, RDH16, ZBTB42, HLF, AQP4, TMEM82, BTNL8, TAS2R13, TRAM1L1, LRRC73, CDC5L, SPATA31C1, RNF220, YWHAE,
TBX5, CD300LF, SLC35E2B, QRFP, RNF103, IL12A, PRSS57, MYH15, IMPG2, SDR9C7, GCNT3, CPN2, TAF9B, ARHGAP27, LCN12, HBG2, VCX3B, ALPG, NRSN1, VWA2, ZSWIM2, TMEM213, MCOLN3, CTXN2, CARD9,
PLN, ATRN, NKPD1, GFY, RSPH4A, RSPH1, NPC2, PTPRC, TRIM8, MINDY4B, FBXO41, EPRS1, GPR75, MMP13, NPSR1, LY6S, TWIST1, WNT2, PIP, ESPNL, ZAN, PTGIS, SH2D3C, FGF4, SPMIP10,
FOXD2, MUC20, ANKRD33, KCNK15, BRCA2, RNF214, ISCU, PPFIA4, TIMM44, AADACL4, NPPC, UNC79, IPCEF1, STRC, SCN2A, RNF11, IL31RA, PTCH2, VIT, GPR85, AIMP2, REM1, TMEM132A, TBX20, WNT16,
GSTM2, TSPAN18, R3HDML, FXR1, PHC2, UPP1, FPR2, KCNN4, PTGS2, CACNA2D3, GPR52, C5orf46, ATP13A4, SLC38A8, CALHM5, ERLN, SYT15B, SLC25A31, MPP1, SLC6A3, SH3GL1
